Organism: Homo sapiens
Source: Enrichr library L1000 Kinase and GPCR Perturbations
Set type: genes differentially expressed after knockdown, knockout, mutation or overexpression of the named gene
Resource: https://clue.io/

Up-regulated or higher (300):
ABCC10 ABHD6 ACAD8 ACOT9 ACP2 ACTL7B AKAP13 ALG12 ALK ALKBH1 ALLC ALPI AMBRA1 ANAPC2 ARHGEF11 ASCC1 ASCL3 ASIC2 ATP1A2 ATP5PO ATP6V0A2 AUP1 BAGE BCAN BCL2
BRAP BRINP2 C13ORF41 C1QL1 C6 CANT1 CATSPERZ CBFA2T2 CCL23 CCT6B CCT8L2 CD160 CD209 CDC42EP1 CDK5R2 CDK5RAP3 CEBPD CHAT CNOT8 CNR2 COASY CPLANE2 CREB3 CREB3L2 CRY2
CSTF2T CTSD CUL9 CYP2C18 CYP4F8 CYP7B1 DDN DLAT DLX4 DNAAF1 DOLPP1 DUSP2 DYM EDDM3A EIF2AK2 ELP6 ELSPBP1 EPB41L5 EPPIN ERH ETV1 FABP2 FAM131A FAM182B FBL
FBXO41 FGF23 FOXD2 FOXP3 FUT3 G3BP1 GAPDHS GATA2 GATB GCKR GFRA2 GID4 GJA9 GNAT3 GP6 GPR52 GPT GPX5 GSN-AS1 GTF2B GYS2 H2BC14 H3C3 HEXA HIF3A
HS2ST1 HSD3B1 HSF2 ID2B IFNA6 IL2RA IL33R IL36R INPP1 INPP5B INSL3 IQSEC3 IRX5 IZUMO4 JMJD6 KCND1 KCNK7 KCNN1 KIF25 KIR2DL5A KLHL12 KLHL18 KLHL28 KLHL36 KPLCE
KRT35 LATS1 LCT LENEP LINC03124 LMBR1L LOC100508797 LOC729164 LRRC37A3 LY6G6E MAN1B1 MAP1S MAP2 MAP3K12 MAPK11 MAS1 MBOAT2 MCPH1 MDM2 MIER2 MKRN3 MLL4 MMUT MPL MRPS11
MST1L MTRF1 MTSS2 MUC7 MX2 NAA35 NAALADL1 NDST1 NDUFAF5 NDUFS8 NDUFV1 NEUROG3 NFATC1 NMT2 NOP53 NOTCH2 NPAS3 NUP160 OCLM OLAH OLIG2 OR1A1 OR6A2 OSBP OSBPL2
OSGIN1 OTOF P2RY1 P4HB PCDHA3 PCNX2 PDCL PDLIM5 PDPR PER3 PFKFB4 PHAF1 PHKB PHLPP2 PKN2 PKNOX1 PLA2G10 PLAGL2 PLCB1 POFUT2 POLD1 PPBPP2 PPP2R2B PREX2 PRKAR2A
PRKCE PRKX PSG1 PSG4 PTGFR PTPN1 QPCTL QSER1 RAB27A RACK1 RANBP17 RAP1A RBM10 RBMXL2 RCE1 RDH14 REPS1 RGS20 RGS6 RIGI RLBP1 RLF RNASE2 RORB RPL18
RPL21 RPS23 RPS3A RWDD3 SCN10A SCRG1 SECISBP2L SH3BP4 SHC3 SHCBP1L SIK2 SIRT4 SIX2 SLC12A4 SLC12A6 SLC15A1 SLC16A4 SLC38A3 SLC66A2 SLC9A3 SLC9A8 SLCO1C1 SLIT3 SMG9 SNHG32
SNIP1 SPAG11B SPATA2 SPSB3 SPTBN5 SSH3 SUGP1 SUZ12P1 TAPT1 TARS2 TBC1D19 TBR1 TET3 TM2D1 TMEM127 TMEM209 TMSB4Y TMX2 TNFSF18 TNS1 TOX4 TRIM52 TRIM68 TRIM8 TRIP11
TRMT61A TRPM6 TSHZ2 TTC22 TTC9 TUBA8 UFL1 URB1 VPS13D VPS33A WNT2B WSCD1 WSCD2 XPNPEP3 XRCC1 ZBTB20 ZC3H14 ZFAND6 ZKSCAN5 ZNF211 ZNF224 ZNF23 ZNF287 ZNF669 ZNF701

Down-regulated or lower (300):
AARS1, AASS, ACTN1, ADAM22, AEBP1, AGAP2, AHSP, AIRE, AKT2, ANK1, ANKH, ANKS1B, ARID3B, ARMC8, ARSD, ASMT, ATP6V1F, BAD, BARX2, BBC3, BBLN, BCKDK, BCL9, BICDL1, BID,
BMP10, BRCC3, BRD9, BTBD2, BUB1, C11orf71, C1orf159, C1orf35, C1QBP, C5AR1, CACNA1B, CACNA2D3, CACNG4, CAMSAP1, CAMTA1, CAPN10, CCDC33, CCNJ, CD3D, CD5, CD53, CDH22, CDR2L, CEMIP, CEMIP2,
CENPM, CEP131, CFAP74, CHPF2, CHRNG, CLDN17, CLTB, COX16, COX8A, CPNE6, CREBZF, CROCCP2, CRYGB, CSNK1G1, CT55, CXCL9, DBH, DCAF16, DCHS2, DDX47, DGKZ, DLG4, DNAI2, DPH2, DPP4,
DRC4, DSC2, DSTNP2, DTNA, DUS4L, DUX4L8, DYNC1I2, EAF2, EEF2KMT, EIF3F, EIF5, ELAVL3, ELP1, ENOX2, EPHA3, EPN1, ERO1A, EXOG, FAAH, FAM186A, FAM66D, FBXL8, FCAR, FGD1, FLT3,
FPR1, FPR2, GAGE1, GALNT7, GARS1, GJB3, GLP2R, GMPPB, GP1BB, GPSM2, GRN, GRTP1, GUCA1B, GYS1, H1-1, HAP1, HBQ1, HBZ, HGH1, HLA-DOB, HLA-DPB1, HOXC5, HPS1, HTR6, IGF1R,
IGHG1, INA, INHBA, ITPK1, JAG1, KCNA5, KCNQ3, KIFC1, KRT23, KRT37, KRT9, LARP4B, LINC02249, LMTK2, LMX1B, LOC100506571, LOC282997, LRP8, LUZP2, LXN, LYST, MAP1A, MAP1LC3B, MAP2K3, MAP2K4,
MAP7, MAT2A, MATN1, MBD3, MCM10, MED22, MIOS, MMP7, MOSPD1, MPST, MPV17, MRPS12, MTO1, MUC16, MYBPC3, MYH4, MYL11, MYRF, NCAPG2, NDUFB4, NECTIN1, NFIX, NOC2L, NRF1, NSMAF,
NSMCE4A, NTAN1, NTSR1, NUBP1, P2RX1, P4HA1, PAK4, PAM16, PCYT1A, PDIA6, PEX16, PGBD5, PIK3CB, PIK3R5, PIMREG, PKP3, PLCXD1, PLEKHA5, PLOD3, POLD3, POLR1E, POLR2E, POLR2J, POU3F4, PPP1R11,
PPP4C, PRCP, PRDM16, PRDM5, PRDX6, PREPL, PRPH2, PSMB4, PTEN, PTGDS, PTGES2, PTGIR, R3HDM1, RAB26, RAB33B, RACGAP1, RAD51D, RBBP9, RCAN3, RFC5, RGS11, RGS7, RHOT2, RNASEH2B, RNF128,
RNF2, RPAIN, RPL31, RPN1, RPRD2, RPUSD2, RRM1, RRP9, RTCA, S100A13, SAMD4A, SCAF11, SCN1B, SDC1, SDHAF1, SEC14L5, SELENOF, SERP1, SETDB1, SETMAR, SH3BGRL3, SLC11A1, SLC12A7, SLC1A5, SLC22A6,
SLC25A10, SNN, SNRNP25, SNTA1, SORL1, SPIDR, SPON2, STAG3L4, STK38, STMN1, STMN4, STUB1, TBX4, TEAD4, THAP7, THUMPD1, TLL2, TMC7, TMCC2, TMEM109, TMT1A, TNFRSF21, TNK2, TNS4, TPPP,
TRAPPC9, TRIM48, TUBA1B, UBE2A, UBE3C, USP24, VASH2, VAT1, VCX2, WDR13, WDR74, WRAP53, WRAP73, XPOT, YARS2, YIF1B, ZNF142, ZNF207, ZNF263, ZNF273, ZNF37BP, ZNF385D, ZNF467, ZNF586, ZNF764

Gene set: NPY1R knockdown 96h HEPG2
